# CPC006 A549 6H-ingenol 3, 20-dibenzoate-10.0

Organism: Homo sapiens
Source: Enrichr library LINCS L1000 Chem Pert
Set type: genes differentially expressed after treatment with a drug or compound
Resource: https://clue.io/

Up-regulated or higher (167):
ACTG1, ADAM28, ADCYAP1, ADH5, AGL, AGO2, AK2, AKR1C1, ALX3, AMACR, ANKMY1, AP1M2, APBB2, APEH, APOE, AQP1, AQP7, ARHGAP19, ARHGAP22, ARHGAP33, ARHGAP35, ARHGEF15, ARHGEF3, ARID5B, ART1,
ASAP3, ASIC2, ATG10, ATP1A1, ATP2B1, ATP2C1, ATXN10, ATXN2L, AURKA, B4GALT4, BAZ2A, BCKDK, BCL10, BCL6, BCLAF1, BCR, BHLHE40, BIRC2, BRD2, BRS3, BUB1, C1orf159, CA4, CACNG5, CARMIL1,
CASP1, CCDC106, CCND1, CCR9, CD6, CDC42EP4, CDH10, CEP72, CEP85, CERS4, CFH, CGREF1, CHMP1B, CHRNA9, CLCNKB, CLDN7, CLEC4A, CLN5, CLN8, CNMD, CNPY2, COL1A1, COL4A3, CREB1, CTBP2,
CYP3A43, CYP3A7, DBH, DDIT4, DDX60, DHRS7, DICER1, DLEC1, DOP1A, DPM2, EHD1, EIF1AX, EMC7, EN2, EPHA3, ERAP1, ETHE1, EZH2, FAIM, FAM149B1, FBXL12, FFAR2, GABRA6, GCAT, GJB5,
GPR65, GTF2H3, HAUS5, HDAC6, HEBP1, HEMK1, HERPUD1, HIRA, HLF, HLTF, HSD17B11, HTR5A, IFNA2, IL17RC, ILK, INF2, ING1, ITGA2B, ITGB3, JPT2, KCNJ3, KIF5C, LAMB4, LAP3, LYRM1,
MLN, MPC2, NABP1, NALF1, NOS3, NPBWR2, NR2F6, NUDT9, NXT1, OAZ2, PAIP1, PHKB, PMP22, PMPCA, PNLIPRP2, PODNL1, PPARG, PPIL2, PPP4C, PRKAR1A, PTK2B, PTPRF, RAP1GAP, RARB, RBM6,
REEP5, RHOV, RUSF1, RUVBL1, SLC5A6, SPAG7, ST3GAL6, ST6GAL1, SYK, TALDO1, TANC2, TATDN2, TP53, VIPAS39, XBP1, ZNF287, ZWINT

Down-regulated or lower (34):
- CCL22 (C-C motif chemokine ligand 22)
- OXCT1 (3-oxoacid CoA-transferase 1)
- IGHM (immunoglobulin heavy constant mu)
- IRF5 (interferon regulatory factor 5)
- ABCA1 (ATP binding cassette subfamily A member 1)
- BCLAF1 (BCL2 associated transcription factor 1)
- ABAT (4-aminobutyrate aminotransferase)
- IDH3A (isocitrate dehydrogenase (NAD(+)) 3 catalytic subunit alpha)
- AGGF1 (angiogenic factor with G-patch and FHA domains 1)
- TEAD3 (TEA domain transcription factor 3)
- COX7B (cytochrome c oxidase subunit 7B)
- BCL6 (BCL6 transcription repressor)
- COX7A2 (cytochrome c oxidase subunit 7A2)
- DTNA (dystrobrevin alpha)
- HAUS7 (HAUS augmin like complex subunit 7)
- ANKRD34C (ankyrin repeat domain 34C)
- GTF2E2 (general transcription factor IIE subunit 2)
- LDOC1 (LDOC1 regulator of NFKB signaling)
- GNPDA1 (glucosamine-6-phosphate deaminase 1)
- LMX1B (LIM homeobox transcription factor 1 beta)
- ACTL7A (actin like 7A)
- ARFGAP1 (ARF GTPase activating protein 1)
- AP1S2 (adaptor related protein complex 1 subunit sigma 2)
- DKC1 (dyskerin pseudouridine synthase 1)
- NR2E3 (nuclear receptor subfamily 2 group E member 3)
- ADCK2 (aarF domain containing kinase 2)
- FST (follistatin)
- LBP (lipopolysaccharide binding protein)
- P2RY14 (purinergic receptor P2Y14)
- P2RY2 (purinergic receptor P2Y2)
- RBCK1 (RANBP2-type and C3HC4-type zinc finger containing 1)
- HUNK (hormonally up-regulated Neu-associated kinase)
- RABEPK (Rab9 effector protein with kelch motifs)
- ZNF10 (zinc finger protein 10)
